MMP28
Homo sapiens, Harmonizome dataset LINCS L1000 CMAP CRISPR Knockout Consensus Signatures

Link: https://ncbi.nlm.nih.gov/gene/79148
Set type: gene perturbation
Association: gene-gene associations by differential expression of gene A following perturbation of gene B
Measurement: gene expression by L1000 assay

Increased expression (250):
RPS4Y1, AMIGO2, KRT23, ADI1, KDM5D, GNAS, SLC38A1, EIF1AY, KRT7, SOX11, ALB, LIMCH1, AZGP1, ZNF91, CHI3L1, DNAJA3, CD9, KRT18, PXDN, FN1, AMOTL2, STC2, VTCN1, CXCL9, SCGB2A2,
CXCL10, GABRE, KRT15, IKBKE, TIMP1, FOLR1, PSCA, MMP2, PDGFC, S100A8, SOX9, PHACTR2, KRT14, KRT8, TIMP3, HSPA1A, GAS1, CRISP3, PCNA, POSTN, LDOC1, CTSB, SERPINB8, ZNF512B, SCGB1D2,
NELL1, GBP1, GOLGA8A, GPX3, MPZL2, APOB, PPL, MAF, FZD2, EPB41L4B, KRT17, PCP4, ASPH, MET, NIT1, CRP, TACSTD2, IGFBP5, NIBAN1, SERPINB5, CP, LGALS3BP, CYB5R2, CCNA2, PDE10A,
NKX3-1, ANPEP, F3, AUTS2, SORBS2, CALR, MELK, DSE, PLK2, DDX3Y, IL7R, ALCAM, DDR2, ZMIZ1, DPYSL3, AHSG, ZBED2, CFB, NEAT1, STIP1, PLAAT3, ANKRD11, ARHGAP29, TRIM29, TMPRSS4,
MAGEA3, HYOU1, PDIA3, SETBP1, PLOD2, MAOB, C3, AKR1C2, ADIPOR2, BTF3P11, SLC12A8, DYNC1LI2, NDRG2, BEX1, A2M, DPYD, ADGRL2, CPE, STK26, RIN2, PDZD2, MEIS2, CADM1, DUSP4, IDO1,
CLC, PLPP2, VEGFC, MACROH2A1, TRPS1, PTN, CHD4, FGG, TOR1A, CD72, TNS3, APOH, MS4A3, SERPINB2, ORM1, ACTN1, GREM1, CLU, POLR2D, SNX7, SERPING1, DYNLL1, LEPROT, CUL1, PBX3,
SYNM, SLC43A3, ALDH3A2, HACD2, ECHDC3, SLC2A6, CYP4B1, ZDHHC13, HLA-DQA1, MEAK7, S100A2, FGA, ZNF148, ZBTB16, RTN4, BCL6, BCAP31, KRT19, YBX3, PLIN1, FHL1, PDE8B, PTPRC, PMP22, WASHC5,
AKAP1, LCP1, GSTA1, WASHC4, KRT5, PERP, SLIT2, CBS, MN1, PAFAH1B1, ITIH2, EFEMP1, LEPROTL1, GABRP, MTARC1, FGB, PRKAR2B, ESRP2, SCPEP1, EIF4G1, MARCHF1, C1RL, TBC1D9B, HOXB2, ZNF232,
CREB3L2, CXCL11, SLC7A5, PCLAF, BST2, ZWINT, HEG1, AGAP1, DIPK1A, CAPN2, LOXL2, ABAT, KYNU, ADAM9, BID, MANF, TGFBI, MS4A4A, TAGLN, RBMS1, CYP27B1, APOA2, JCAD, IDH3B, MOSPD1,
SEMA3C, RAP2A, EPB41L1, HOMER3, ADIPOQ, MYOF, SLC16A2, PPP1R13B, RNF128, FKBP4, DGCR8, HNMT, PTPRK, SHMT1, ASAP1, NR2F1, PEG10, PTGIS, DUSP3, TENT4A, SPOCK1, PXDC1, ENTPD4, MBOAT2, KIF5B

Decreased expression (249):
CASP10, XIC, TFF1, NFKBIE, TXNDC9, STK10, HSPA2, GPM6B, IGFBP4, RELB, CXCL3, DNAJC12, PITPNC1, GSTA4, SPON1, IFITM1, GYPC, TSPAN8, POLR1D, EDNRB, ADD3, POLG2, TUBB2A, CXCL8, GJA1,
DLK1, CCP110, AOC1, SERPINB9, BIRC3, CLCA1, KLF10, STEAP1, COL18A1, ABCG2, RAMP1, LIPT1, PTGS2, PLP1, TXNIP, FABP7, DMBT1, SLC26A3, ERAP2, SATB2, HERC5, MSX1, AGR2, PDCD4, DNMT3B,
MLF1, RUNX3, LGALS13, PIP5K1B, OLFM1, RNASET2, CD48, PCSK1, EAF2, TCIM, COL21A1, REG3A, ECI2, GALC, PTCH1, GPA33, IL13RA2, LRP4, CXCL5, PROM1, NBL1, RPS5, ICAM2, CLEC2B, PRPF4,
REG1B, POLR2I, FGFR3, TKTL1, KRT20, CEP15, ALDH1A1, RPL36, SPINK4, CAPNS1, CYBA, TNFRSF17, PCSK1N, CD83, FKBP11, SLC44A4, KIFAP3, SDHAF3, MALL, CXCL1, MERTK, SNAP25, COPS4, ITM2C, GCNT3,
JAM2, LCN2, ISG15, MAGEH1, RGS10, ZNF106, CRIP1, TSPAN13, NDNF, CYP51A1, GNG7, ASNSD1, TBX2, NAT1, SCGB1A1, CEACAM7, TMEM38B, MUC4, PIR, EMX2, CCK, HOXB7, NSG1, LAMP3, IFIT1,
AHI1, S100B, RNF144A, JARID2, TIMM9, HEPH, SLC1A1, MOXD1, B4GALT6, SIDT1, RHOB, SI, AMDHD2, AMD1, DAPK1, ZDHHC14, PSPH, SIGIRR, HAT1, LPAR6, ITGA6, MAP2K6, PDK1, PHACTR1, HSD17B8,
ARHGEF3, OCRL, ATP5MC2, PRR5, RIN3, SERPINB6, SYT1, ZNF267, PSMD10, SNRK, MARCKS, ATOX1, HSF2, SST, COQ2, SF3B5, BAALC, CRYL1, ZG16, ELOVL2, HDDC2, PSIP1, RAB11FIP1, CA4, GREB1,
DYNC1I1, MLPH, LXN, OLFM4, IRF4, RPL35A, FCN1, LGALS1, MEF2C, TNFSF10, BCL2A1, UGCG, RPL36AL, MMP3, FAM30A, IFI6, CSGALNACT1, NPM3, LZTFL1, S100A7, FCGBP, WFDC1, DDX11, ATP5PD, MCTS1,
TMC5, TRAPPC2L, CDKN2C, CH25H, ORC4, GAD1, EIF3K, QDPR, FAM117A, TRH, CTNNA2, C1QTNF3, IFITM2, PGF, ZMYM2, PPP1R2, CHPT1, STMN2, PLA2G2A, SORD, OLFML2B, ALDOC, CD177, PDZD8, EDN3,
NDUFB3, TFDP2, IQCK, CREB3L1, SGCB, MNS1, TCTN3, CLCN3, GPATCH8, ITPK1, GAPDH, ASRGL1, OSR2, MICU2, AKR7A2, ESR1, PLEKHF2, NDUFB5, REG1A, PITX3, DPH5, CST1, ELOVL5, GSTP1
